CRCGN017_MCF10A.WT.HP_24H:N17
Homo sapiens, Harmonizome dataset Carcinogenome Chemical Perturbation Carcinogenicity Signatures

mitomycin c 32.87 um perturbation at 24 h in MCF10A.WT.HP (Carcinogenome)

Set type: small molecule perturbation
Association: gene-small molecule perturbation associations by differential expression of gene following small molecule perturbation
Measurement: gene expression by L1000 assay

Increased expression (1000):
WIF1 ADO ABCC5 CCDC92 CDPF1 RGS2 TXLNA GSTM2 FHL2 DNAJB2 ACAA1 TMEM40 LRP10 DUSP14 NRBF2 DERA TP53I3 DYRK3 EFNB1 WDR7 ZW10 DNAJB14 ZMAT3 ITPKC ARHGAP25
TIGAR DDB2 FDXR TRAPPC6A ZNF112 CCL13 RASGRP3 TBC1D8B IER5 FAT1 RABGGTA MICALL1 INPP1 STAMBP COL4A5 FOXO4 CHIC2 SMUG1 SHFL SAMD9 LOC122539214 VPS8 PIK3CA CSRNP2 SESN1
ACTA2 HPS5 GOLGA8F CEMIP2 SDC4 PLEKHM2 OR7A5 CCL3L3 ACOT8 PLA2G15 SLC31A2 EDN1 SLC2A9 NFKBIE ZNF12 IZUMO4 MFAP5 PDCD1LG2 IL1B TUFT1 PTPN1 UBE2Q1 THSD1 DKK3 CLSTN3
GOLGA8N SLC44A1 ZNF426 EFCC1 ST6GALNAC2 POLD4 ZNF350 DHRS1 CROT STX12 INSIG2 ULBP2 DGKA MYL9 IHH KRT6A FKBP1B TRIM62 TRIM13 LUZP1 IRF9 PAOX NXPH3 NACAD STAT1
DUSP11 PCBP3 YPEL5 PGPEP1 FBXO2 P4HA2 PIGV OPRK1 PYROXD1 TGFA PPP1R16B HSF2BP TUSC2 LYPD3 ANXA4 PIEZO2 UPK1A IRGQ EPHA2 ALG12 RASSF2 CCL17 MOB3B SPAG16 KIAA1614
ATP10D UGGT2 DRAM1 PLD3 CDIP1 CHMP5 ZNF764 UBE2L6 HBEGF RRH TMEM59 ATF3 VASH1 CRELD2 SEMA5A ZFYVE26 LIMK2 SLC12A4 COL8A2 FAM13B FRMPD1 OSBPL2 EGFL6 LRRC32 HERC3
GCC1 GPR87 SLC66A2 TERF2IP ABHD6 CD83 CST8 AEN TRPV5 DDX60 KLHL3 TICAM1 THBS3 ZC4H2 NCKAP1L SLC61A1 ZNF79 RASL11B TRAFD1 SRPK3 HMOX1 GJB5 CHFR ZNF197 ADAMTSL4
FGF1 TBX21 SIRT2 OXSR1 MTCH1 TCP11 FILIP1L OR7C2 REEP2 ABHD4 CLDN4 ADORA1 ACTL7B GHR IP6K1 NANOS3 KRT8 PLK3 FGR PRSS23 PLEKHO1 ZNF365 RTP4 DDX42 ELF4
LEMD3 ZNF133 IL17B RALGDS PTN ZNF548 CALCOCO1 TBC1D12 CCDC7 PTPRE DHRS2 PPP2R5B PEA15 KIF3B MAN2A1 GHRH SMARCA1 BLCAP TRIM22 MMAB HCFC2 RECK S1PR2 RCBTB2 PAFAH2
P2RX4 ORAI3 TERT KIZ RBM41 CNKSR1 PTPN7 RTN2 TIMP2 RECQL CCL22 MAPKBP1 NOPCHAP1 TMPRSS5 ATG4A ZNF223 TTBK2 TAAR2 SS18L1 HUNK GRM6 ATP6V1E1 HSD17B2 SEMA4F PRKCQ
CNTN2 PLEKHG6 FAM168A PPME1 DZANK1 JCAD PLEKHO2 UBA3 FAM131A SLC5A5 ALX3 IMPACT ABCA2 LCAT BCL2L2 ENTPD2 PRCP OR10H1 DVL3 STARD5 ZNF668 RNF170 SERPINI1 G6PC2 CHRNA2
EHD3 CYTH4 SLCO3A1 MBD1 FICD SPINT1 MLLT11 RAMP1 ZNF224 ZNF267 PSG7 BEX4 NLRX1 CTSF MAPK10 LPAR6 DMXL1 KRT24 TEC SLC9A5 DCAF4 ATPAF2 CMTR1 CD52 LRRC36
PKDREJ YIPF4 DNAJC13 IFFO1 GAL3ST1 LTA FRMD4B ABCC10 TULP2 KIF1A NCF2 SEC31B KRTAP5-3 THY1 CYB5R1 GABARAPL1 LOC124906280 CACNA1S PTK7 KATNIP KRT23 ZFR2 BTN2A2 CRLF2 TEX14
CTSA CYB5R2 SLC4A8 CANT1 CHST5 SHCBP1L CHRFAM7A GSDME ICAM1 PRKACG ATG4B STK38L ATP6V1G2 DIPK2B CLDND1 MS4A5 GSTM4 CLCA2 CLN8 MOG VAMP7 TRIM45 PI4K2A TNFSF14 TMEM51
NME5 SUPT7L DCUN1D2 ZFYVE16 TRIAP1 SLC16A8 COL7A1 NTAN1 ANKRA2 RFX5 ISG15 SMG9 VPS4B CRELD1 RFNG COL11A1 RETREG2 MX1 EDEM1 ZNF304 KRT32 MYBPH ADAMTSL2 EXOC3 HERC6
SLC49A3 ACSBG2 PLCL1 BCAS1 ROM1 NEU2 ATOSB VAV1 FAM246A ZIM3 TKTL1 SLC29A3 TCP10L CNKSR3 ATG101 NDST2 HAPLN2 ARPIN-AP3S2 RLN2 CAMTA2 CHKB BIN2 ALLC MAP4K3 FAM90A1
ZBED2 HTR1E EFR3B MYO15A MMP23B TAF7L ABCG4 SPATA7 NCR3 NOP10 ATP6V1D ENTPD3 PTHLH RAB11FIP5 MAG RAB11FIP2 LIN37 ZNF506 WNT5B ELOC FGF6 DPP8 KCNE2 OSBPL9 VAMP1
MAP6D1 TREM2 AMOTL2 KIAA0040 POLI MXRA5 SLC66A3 HLA-DMA TMUB2 TK2 PLCB2 APLNR CLCA4 MKNK1 CDC16 TNFSF9 DNAH17 SIRPA TP53TG5 NCDN PDIA2 SEC14L5 CDKN2B CCL4 RND1
APOBEC3F COG7 KRT13 ADRB2 PSG2 CCDC90B GLI1 KCNJ2 IL17RA ZKSCAN7 NISCH STXBP3 ABCA4 OR1F1 EMC7 SLC25A17 BECN1 SPATA20 ZSWIM8 KCNJ14 STIMATE ARID5B OR3A3 INKA2 OR10H3
ZNF337 NAGK MXRA7 ARID3A CRYBB1 FASN TMEM74B GSTM3 MMP2 PGK2 NECAP2 GRK3 TMEM127 EPS8L2 TMEM115 BTG1 CASP9 UBQLN2 CCDC106 PVALB LZTR1 OAS2 ESS2 PTGER4 RPA4
GLTP SLC38A7 ADPGK AICDA FGF4 HECTD4 ZNF134 TSPAN32 TNS3 LDHC POM121 TMEM39A PFKFB4 FSCN3 TACR2 TNFAIP1 WIPF2 FGF22 GPR153 MOK ADAM21 ASB1 MSMB PLXNB3 ZNF536
ZNF180 FAM131B CHRNG CATSPERH GLT8D2 WNT7A CRX SPATA2 UPK1B FRMD1 BEGAIN TRAPPC11 KIR3DL3 SLC35E3 MYD88 AGBL5 FBXO41 LAX1 GSTT4 RSPH6A CCND2 SCN4A HNRNPC ARAP2 OR1D2
NGF ITGAM DHRS9 ZNF155 SGCA FUBP3 RHOBTB1 DNAH2 FUT1 B4GALT4 TRHR PSG5 MADCAM1 PDE6D ZCWPW1 PHKA2 VPS37C MYOZ1 IRAG2 SH2D2A BMP4 SEMA3C CCR1 DDA1 PMAIP1
NRIP2 IRF6 WHRN TSHZ2 PLEKHA5 FASLG AP1G2 MYL3 GHSR TTC39A AHR SLC1A2 CXCR6 GREM1 KIF5A SCPEP1 OAS3 POMGNT1 TAS2R1 TES PSG4 KRT16 ADAM12 ZNF85 SLCO1B1
POLH PLCH2 H2AP UPK2 RABEP2 FGF3 HEXA PSG6 TMEM70 KCTD7 PRX NTF3 ASB8 CEND1 RING1 LPCAT4 KRT37 PNKD FNDC8 HOPX ARMCX3 KCNMB3 BCL2L13 C6orf89 ZNRF2
PDHA2 TBX4 ENPP4 KIAA0930 GPR37L1 NIPAL3 OR2H1 GRM3 APOL1 MAGEA9B NPC1 PLSCR2 RNF125 KLHL25 CHST12 ERVMER34-1 NPFFR1 ZNF226 CES2 LRRK1 DEF6 HECW1 ELMO2 SLC20A1 GK2
ZNF573 RAPGEF3 UBQLN3 PLAAT2 ATG10 ZNF345 ZNF660-ZNF197 GNAI1 DOK2 CAPN9 TRIOBP FAM8A1 GPR3 UCP1 PTGIS CD86 KRT38 DGKG ZNF235 SSTR3 AMT GADD45A ADAMTS5 CCT8L2 IFI27
SNAI2 KERA FYN FXYD7 ARFGAP1 MREG ENTPD1 DKKL1 ZNF696 LRCH3 CLEC7A RDH16 SLFN12 ABHD18 MAP3K9 HSFX2 FABP3 USP29 POM121L2 CA8 SGCE ULK2 ADAMTS13 CD80 ZNF26
CDK3 IL22 TRIM49D2 MYBPC2 COL4A6 RNF128 GPR132 HTR6 ZNF623 MEX3C CPT2 SLC2A1 SLC17A6 SPTBN5 ZNF415 DAPP1 ZNF136 UBXN6 PGAP4 HECTD3 ZNF667 ASGR2 TSGA10 CETN1 DSG3
WNT2 MUL1 RTF2 ZPBP TNFAIP3 MMP27 PPP1R15A ALS2CL RLBP1 COQ8B ATP1B2 GPR32 GPR12 IL1RAPL2 PXDC1 PTPRU DAZ2 OLFML1 OR2S2 NTNG2 TRIM21 GZMA SYN3 JMJD1C AOC2
TFCP2 HIF1A SPATA2L IQSEC2 CNPPD1 PDZD7 NAXD SLC30A1 CELA2B ITGAV SPAM1 CSNK1E APOBEC3G FAM53C ANKRD55 MATN3 PCSK6 PLAGL2 ZFTRAF1 ASIC1 BAX ZFPM2 SULF1 VPS16 DDX4
GOLGA6L9 ITGAX PPP1R3C STBD1 SMPX FAM234B CYP2W1 GP2 IL23A GRAMD1C HLA-F PBXIP1 NDUFB5 SLC22A13 POMT1 MAGEH1 ETV7 CELA3B WNK1 CTSV VCY1B KRTAP1-1 CCP110 CDH22 SLC2A11
TAS2R3 COX7A2 SGSM2 LPAR3 HRH2 UCN ARHGAP9 ENDOU DENND2A YIPF1 CSAD INPP5K RC3H2 CMKLR1 OSBPL3 ACOX3 WDR26 DNAI4 GGTLC1 BICRA INAVA DUSP21 ATP6AP2 OPTN HSPB3
N4BP1 ARHGEF3 DRC4 DIS3 LY6H LGALS1 PTK2B KHDRBS2 SLC7A4 BMP2K PLAU HEG1 STARD3 LOC102725023 OSGIN2 FAIM2 GNPTAB CFAP74 GALR3 EFCAB6 ODAD2 PRKRIP1 IL25 JMJD4 TESK2
GNG10 OR2C1 LOC122526780 SNAPC4 DNMT3A PLXNB1 LIPF ZNF821 NEUROG3 CPQ NGB PFKFB2 CCR9 HTR1A VPS41 AKAP4 ADM GRIN2B MYH3 SIRT7 DAB2 MEF2C TTLL1 PODNL1 DENND1B
ZNF692 KCND1 CD101 ZNF222 TSKS RNF208 LOC124900388 TSHB P2RY14 NR5A1 NIPSNAP3B ARHGAP22 NGFR CPSF4 WRNIP1 PPM1A GSDMB BCORL1 SMAD7 FBLN2 ENTREP2 BSDC1 KCNG2 SLC7A9 CD1B
ADAM2 TENT2 KLKB1 APOBEC3C CSGALNACT2 TRMT1L SLC6A5 ZNF589 SLC24A3 APOL2 FOS CKM RUSC2 ACKR2 ALAS1 MRC1 SLC6A14 NPAP1 LHB GNAT1 ZNF512B PROP1 MCF2 KIR2DS4 NPRL2
INPP5D IL19 COL15A1 CNPY4 TOB1 CEL MC5R ZMIZ1 LHX3 CRYBA4 FOXJ2 RASGRF1 RPGRIP1 PHLDA3 KDSR SCN9A UNC13A GAS6 TBK1 CD247 TMEM134 TMEM184B NDRG4 SPIN2A UROD
CPE ZNF500 RUBCN TMED7 HTR5A BRINP3 DHRS7 MALT1 ARAP1 ZNF721 PAMR1 ARL8B ZNF550 ARSA AMOT TFEC OVOL1 CPNE6 TPST2 CAPN6 PLCG2 NOX4 HTR1F VN1R1 PCDHA10
AMIGO2 IVNS1ABP TMEM242 ZNF362 RAB4B AIRE IL36A ARMCX1 RNF34 PTGIR DOP1A APOBR B3GALT4 GPR22 ACSBG1 TBC1D22A VCPKMT SYN1 PSG9 GRIP2 GGA1 COL9A2 APBB1 ANO2 CRYBG2

Decreased expression (930):
PSMG1 UBE2C CCNB2 CCT5 CDC20 SLC35F2 LBR CDC25B KIF20A PSRC1 CCNA2 TKT TOP2A KIF14 MSRA PARP1 DDIT4 POLE2 VPS28 CDK4 PFN1 NUP85 KIF4A BIRC5 MCM3
MT2A PCCB EZH2 G3BP1 EXOSC8 PLK1 OXA1L CDC45 ANKRD10 PBK MRPS2 NUP93 SPC25 DEPDC1 KIF11 CDCA4 HAT1 TACC3 MIS18A DLGAP5 AURKB ASPM VRK1 TTK SUV39H1
PGM1 CDK1 CENPA ETFB SUPV3L1 CHEK1 TSEN2 TCERG1 GINS2 KIF15 NUP205 IARS1 TPX2 UBR7 MAD2L1 TIMM9 AMDHD2 PIMREG HMMR TMEM109 GCSH SPAG5 C1QBP SCYL3 NT5DC2
AKT1 TRIM28 CCNB1 RBMX NEK2 CARMIL1 FIRRM AFG3L2 MYC MRPL58 MRPS18B NCAPH SF3A3 HMGB2 MCM10 RAD51C HJURP CENPN TAC4 CEP55 OIP5 CTDNEP1 TMPO ELAVL1 LMNB1
CTCF JADE1 LSM2 NCAPG2 DHFR HSPA8 ANP32B MAP3K4 MCUR1 HNRNPA2B1 CDKN3 DBF4 EPB41L2 PFAS FOCAD KIF18A GABPA MRPL37 IMMT CDC25C PTGES3 RFC3 STMN1 SF3A2 NDC1
DDX50 CKS1B DARS2 PPP1R14B PHGDH HSPD1 PAFAH1B3 CHORDC1 MSN TP53 PUF60 CCNF MYBL2 MELK SHCBP1 MT1X CNOT7 TGFBR2 AIFM1 HNRNPU MTHFD1 FKBP5 SKA1 NDC80 MTA1
XPO4 GTF2IRD1 HNRNPM BRD7 CCT6A SMARCB1 CDC42BPB HDAC2 NEIL3 HMGB1 MRPL35 TAF9B KDM1A FANCI LOC112694756 PAXIP1 ERAL1 SNRPA MTPAP CNBP MPZL1 BZW2 ATAD2 FBL TRIP13
GEMIN2 KIF23 ABCE1 RUVBL1 SLIRP NDUFAF4 PPARG CLN6 AARS1 PRC1 TSKU ZWILCH STOML2 SNRPA1 NOLC1 RBM14-RBM4 NUDT2 PTMA MCM6 HADH NUSAP1 PRMT5 WARS2 POLR3K PTBP3
VGLL4 CSK FOXM1 HOXB9 ERCC6L EBNA1BP2 EML4 KIFC1 SDHB EXO1 HACD3 TK1 DDX46 MKI67 PDSS1 METTL16 EXOSC9 CCT4 GFUS NPM1 ATXN7L1 IDE FBXO5 MAT2B TOMM22
SF3A1 COQ3 SLC25A5 ENOPH1 CDCA3 SMARCA4 SDAD1 HNRNPH3 CARM1 SFXN1 RPL26L1 DHX9 NOP14 PTTG1 LSM6 ECHDC1 BACE2 PARP2 CCNI SIGMAR1 ENY2 RBM10 DNAJC5 ZDHHC6 JPT2
SNRPF HNRNPF PAICS PUM2 TFDP1 THOC6 CCT3 RPS6KA1 TRMT5 LOC102724594 NUDC CDC6 NUP133 UBE2S SRSF3 PCBD1 EIF4EBP1 HNRNPAB NUTF2 ATP5F1D ERH HNRNPUL1 EIF3E BLMH BORA
SRSF2 USP1 JADE2 TBC1D16 HSPE1 UGGT1 TBP GTF3A GAR1 SMPD4 XRCC6 SSRP1 ACOD1 RTRAF ADGRA3 TSPAN14 MTIF2 ATG5 NOL9 FAF1 SRMS DTYMK FPGS GMPS NUCKS1
SEMA4D SNRNP40 SPDL1 PRKDC MRPL39 FUS EPRS1 CD320 NCAPD2 TBCA PRRC2A MED28 HNRNPR ALX1 KIF18B DAZAP1 AXIN1 TCTN2 ARHGDIA CENPU RRM1 ASF1B COASY SMARCD2 ANXA2
GTF2E2 TUBGCP4 GPD1L LTF ANAPC1 METTL18 SET FKBP3 GARRE1 PARPBP MRPL4 PRMT3 TROAP USP39 TNS2 DCK SSBP1 ICE2 SH3D19 SMC4 CDT1 KLF2 CS NSMCE4A RPP25
SRP9 EMC8 PLP1 NDUFS4 FAM171A1 BLM TIPIN NOP56 GRIA2 HNRNPK SREK1 TMX1 CABIN1 SYNCRIP PRPF8 ELOVL6 HSPBP1 ANP32E RRP1B UTP20 PGGHG SMU1 TOM1L1 SLC25A10 GUF1
PLOD3 GSTO1 NCAPG WDR12 RSU1 BCR TTC19 HNRNPDL SCML2 RBBP4 TDP1 CSTF3 NUP88 YAF2 ENO1 UFSP2 GSPT1 AGO2 SUMF2 ITGAE PTX3 GRB10 APEX1 TSPAN3 ANKRD17
AURKA YKT6 MTHFD2 FXN DEK ABCA3 RPL39L XAB2 IRX5 SSR1 CNDP2 NOAZFP GADD45GIP1 SORBS3 MSL2 PA2G4 UQCRFS1 SEPHS1 MRPS22 ANAPC15 BANF1 PSMB1 TCOF1 HMGA1 U2AF2
SUPT16H CTNNAL1 PRMT1 NDUFS6 MAZ TUBD1 CLTA GTF2I IPO7 PSMB6 YTHDF2 EIF3K HMGN1 ALG5 COQ2 SNRPE PRKAA1 CCT7 AATF SETD1B ERAP2 EXOC5 MANEA UCHL5 SDHC
INSIG1 CACYBP PDHA1 LAMC1 GTPBP6 NUBP2 RSRC1 NHP2 HNRNPA3 NMI XRCC5 PPID MGA KDM3B CWF19L1 HOXC8 CENPF TLK1 DCBLD2 TXNDC5 CEP43 MAGEA4 ATG3 DDX54 RMI1
NDUFS8 MRPL3 BUB1 GSR PSMB3 NAA10 PCBP1 TAF15 WDR76 DLAT CBX3 KIAA0586 MLEC CHAF1B IMP4 SNRPD2 CENPS-CORT AGTR1 BCLAF1 NOC4L PCGF2 SEC13 PMF1-BGLAP PUS1 NSD2
NSA2 ECT2 ILF3 CENPX NAPG ATP5F1C IPO4 NONO WDR74 SCD PSMB7 HNRNPL DDX39A SF3B3 TTC27 TOP2B COMMD10 CCNC CDC42EP4 RPL36AL H3-3B ECI2 GART IL13RA2 MAP1S
DARS1 CETP PAGR1 GNA13 PFDN2 POLD1 UBE3C PUM3 BOP1 SAP30 ELANE PDSS2 BANP RUVBL2 DCTD FRG1 GPHN CAPRIN1 DDX10 PAM16 HNRNPH1 HMGN2 POLA1 SLC43A1 NUDT21
NME4 OSGEP MDC1 ZNF580 ATP5PO IFRD2 PER1 CENPE PPA2 TNNC1 FLOT2 ELP4 BMS1 ASF1A HIPK3 NR1D2 PTBP1 HOXB7 GRB14 GTSE1 CBX1 NTHL1 EIF3H SMARCC1 CANX
RBM42 ACYP1 GCDH TXLNG SF3B2 NUS1 PRKAR2A CDK6 NNT KIF1B LAS1L GP1BA MRPL23 RPRD2 MTUS1 DCPS CDC123 UXT SORD ZNF83 ARHGAP11A DKC1 RESF1 TPM4 SLC25A40
ATIC PTOV1 RBM23 CYCS CDCA8 MDN1 NME1 SEC61G NDUFV2 EEF2KMT LSM14A HDDC2 NPM3 NASP GNL3 PMEPA1 RABEPK MRPS16 OLA1 TOMM40 RPP40 CTSG PTPN2 TAC1 RBM28
PDIA4 CDV3 LARP7 NLRP2B PLK4 PSIP1 IMPDH1 SLC7A1 WAC BCL11B YARS1 YWHAE PRRC1 ANP32A FEN1 PDCD5 NPR2 REX1BD LSM3 RAB13 MRPL19 PRPF19 PPIE SLC35A1 MAP3K2
UIMC1 TRAP1 FARS2 NR2C2 TRA2B NUDT6 YES1 ATP5PD WDR82 SNRPC MTARC2 DYNC1H1 KIF22 CHRNA5 GINS1 NCOA3 TUBB4B MCM7 PALS1 PCF11 SETD5 SP3 CHMP6 RFC5 HSPA14
MRPS27 ANO10 PSMD14 VARS1 PPIB CDK2 TMED10 LANCL2 CRLF3 NAT10 SSR3 CPAP LRIG1 FADS2 ATP5MC3 WDHD1 KCTD20 PDS5A PSPH HLA-DRB4 FASTKD5 ADISSP CHEK2 PCLAF EWSR1
NARS2 RBBP7 TUBB FAIM PIK3R1 MAGEA10 HMGN4 SNUPN SMARCE1 ILK MRPS17 UBE2E3 EIF4A3 CCDC59 SART1 SEH1L DCXR RNPS1 RHOT1 BPHL UBA1 LDHA RACGAP1 LAPTM4B PTPN12
AIMP1 LMAN1 NDUFAB1 TMOD3 ZHX2 LPL ORC6 RHOB KDELR1 MYCBP GLYR1 NQO2 FANCG HEATR3 MAPK9 RPL36 TMEM38B LSM4 RPIA BAG2 OXCT1 BCCIP NUP62CL NOL11 PAPOLA
IGFBP4 F8A2 NUP54 CORO2B POLDIP2 ERO1A MRPL16 PSAT1 AIMP2 ENG DNAJC3 SRP72 RNF130 OXSM AHSA1 TBC1D1 ALDOC ABCC4 NDUFS2 MSH6 MEX3D NEDD4 HIRIP3 SULT1E1 INPP4B
ZC3H4 UNG BRCC3 MAP3K1 DONSON EGFR SLBP DHCR7 PDK3 SUPT5H COL4A2 PPP6R1 POLR2I DUS1L THOC1 RNASEH2A SCARB1 LRRC20 ING1 HOXC10 XPO7 CASK MAPKAP1 UBP1 GLRX5
NRF1 POLR1A CENPM IKZF5 PGRMC1 HSP90AB1 GRSF1 SNRPD3 PSMC4 DCLRE1A XPO6 CBR3 NCBP1 CAVIN2 CNOT3 PRDM8 LRRC47 SRPK1 DNTTIP2 NMD3 UBIAD1 MAPK14 PPRC1 UAP1 MAK16
PYCR1 RXYLT1 HNRNPD PUS7 MTDH CPSF6 ATP5MC1 RXRA SPG21 SNRPB ZNF747 CDC7 TUFM CSTF2 GNPDA1 MCCC2 ARPC1A C2CD5 TIMM13 RPS6KA3 CTBP1 IL6ST TEAD1 IARS2 MAP3K6
BEX3 ZNF146 MRPS30 STEAP4 RAI1 MRPL12 MAT2A MSH2 EIF4G1 POLA2 MLANA GPBP1L1 TMEM248 TP53RK SRSF7 NDUFS5 LRRC17 ATP5F1A H2AZ1 SRPRB SAV1 HPRT1 CPNE3 EIF2S3 APRT
ZMYND11 CDC40 NCS1 GMDS DDX1 PRPF4 DGKD TSC22D3 POLR3E KPNA3 IFITM2 THAP11 VBP1 SYBU RMND1 EIF2B3 STX17 CDC5L MCUB RPA3 DHX15 BRD3 GRPEL1 CKAP5 CALU
SRSF1 DLGAP3 TECR USP14 ACP6 GGNBP2 TRIM27 UBE2K RANBP1 RPP30 FNBP1L SOD1 GARS1 GRID1 CUL1 CEBPZ CNOT8 RPL18A KPNA2 LSM5 RAB27B BAZ1B PXMP2 SAE1 DCTPP1
FANCC MRPL11 WASF3 GYG1 MXD1
